Organism: Homo sapiens
Source: Harmonizome dataset LINCS L1000 CMAP CRISPR Knockout Consensus Signatures
Set type: gene perturbation
Association: gene-gene associations by differential expression of gene A following perturbation of gene B
Measurement: gene expression by L1000 assay

Increased expression (250):
ADI1, CHP1, CDC42, CHI3L1, CA2, POLE2, CETN2, RPA3, PCK1, DHDDS, MMP12, TSPAN6, SLC5A6, CYB5A, CXADR, TPM4, OPHN1, TMSB15A, EFEMP1, NEBL, LXN, TMEM14B, SCD5, CXCL14, PLPBP,
CLCA1, MSMO1, SELENBP1, HILPDA, POSTN, CAPZA2, EAPP, FABP7, SKIC8, COX16, POLR2D, NUSAP1, PRKACB, FRZB, IFT57, CD9, PSMD10, SPINK5, CTNNAL1, GTPBP8, SPTSSA, ABHD10, RUBCNL, KRT1, CD52,
GPRC5A, PTPRO, ESD, CEMIP, RMND1, GINS1, ACAA2, TCL1A, LGALS13, ERLIN2, RETREG1, BBOX1, ASH2L, ACAT2, MUC2, MRPS33, EPCAM, RPS4Y1, DCLK1, NDN, TMEM168, SLC16A1, TUBA1A, AK4, CSTA,
CKS2, CES1, NME5, MAT2B, SLC35A5, MAD2L1, NT5DC2, ADH1B, C1orf54, GINS2, H2AC25, HMGB2, GEMIN2, CCR2, MOCS2, DMBT1, SCD, LSM5, NRGN, CDH1, PRDX4, CCNB1IP1, COMMD10, CREBL2, DAXX,
RXYLT1, CRLF1, POLE3, APOO, INSIG1, ARID4A, PON3, PECR, ID3, SEPHS1, RBM3, DOK5, NDFIP1, ANOS1, NOX1, RNF138, YWHAE, TFPI, PNO1, HK2, FZD6, NDRG2, BEX1, SOX11, NQO1,
SUCLG2, CALML3, HLA-DOB, SPINT2, CLCA4, RSL24D1, SINHCAF, TM4SF1, ANKS1B, PRDX2, QRSL1, VBP1, SPA17, ANKRD46, SULT1B1, KRCC1, TRAPPC2L, PDSS1, LYRM1, S100A7, NEK3, DLEU1, NDUFB5, MT1E, SSR3,
BCL11A, KLHDC8A, CEP15, RMI1, TSPAN1, KCTD12, WFDC2, NEDD9, PRPS1, FGGY, ADK, DRC9, DCXR, PRDX3, CCDC81, CA4, MDFIC, MAP2K5, CYB5B, DPH5, ECHDC1, IFT46, SMYD2, PRKAR2B, HMGN4,
PPA1, TMEM231, PLK1, NFE2L2, MTARC1, TCTN2, BET1, LCP1, VAV3, RPS5, CA14, PBK, NETO2, S100A10, DCUN1D4, ASNSD1, RFC3, TMEM45A, SFTPD, LAMTOR5, SRI, FAR2, PLA2G2A, P3H2, FCER1A,
DNASE1L3, SLC2A3, SLC4A4, SELENOW, FZD4, FCGBP, MRPL39, SNRPG, DSTN, GSTO1, NREP, MNAT1, SKP1, SPRR1B, ANG, MYL12B, ACADM, RIDA, OIP5, HSD11B2, DMAC2L, SCGB1A1, NHEJ1, SATB2, RNF14,
ARL3, DYRK4, SLC17A3, ZNF552, ITGAE, MBOAT2, ZNF204P, AHCYL2, SERPINB3, CIB1, HLA-DQA1, CD1E, PLGRKT, HSBP1, NEK2, LSM1, NUDT21, BARD1, PSMA6, CLC, FCRL2, SLC1A1, CMAHP, CPA3, RCN2

Decreased expression (248):
NFKBIE, MAGEA3, IER5, LAMB1, AGR2, COL15A1, ZEB2, NIBAN1, RUNX3, CX3CR1, APOD, IFI44L, CEBPB, ANO1, DKK1, TNFAIP3, G0S2, SRC, AKR1C3, MAGEA12, AMIGO2, RHOBTB3, ATP2A2, OLFML2B, HSPA1A,
IRF1, PRAME, MGLL, HMOX1, PLXNC1, KLF10, ABHD4, NKG7, PLXNB2, CXCL10, CTSA, MFAP3L, MX1, PLAU, BID, PMEPA1, ISG15, ALDH1A3, PLIN2, PIK3R1, SMAD7, SNAI2, VPS37B, PROM1, AHR,
GNA11, LGALS3BP, CCL5, SYT1, ACADVL, RGS16, PEG10, PLAT, GZMH, OAS3, CDK17, B4GALT5, ATF4, IRF7, UBE3B, AKR1C1, JMJD1C, PTCH1, COL6A2, NBPF10, CRISPLD2, CLIP2, INPP4B, VNN1, TGFB1,
SRPX, IGF2R, KLRK1, CHD4, MPRIP, MYRF, RTN2, KYNU, NRCAM, KRT23, PDGFD, AKR1C2, TNFRSF21, STK26, LAMB3, SYNE1, COL5A2, MMP7, CTDSPL, ATXN1, SGCE, ADAR, S100P, TNFAIP2, LTBR,
PPIF, NCOR2, SQSTM1, JMJD6, MSX1, TLE1, ZBTB38, CXCL8, CUX1, H1-0, APOL1, ACTN4, HIP1R, HMGCS2, COL16A1, SLC7A5, ARHGEF40, SCGB1D2, IGF2BP3, PLXNA1, ABCB1, UBR4, DNAJA1, DUSP7, QPRT,
ZNF281, CILP, PPP1R13B, CADM1, TRIB3, ECM1, CFB, QPCT, BRD4, SMTN, TNFRSF10B, KDM5A, ITM2A, LEF1, SNX11, PNISR, INPPL1, DDR2, EHD3, TPBG, IGHMBP2, NEAT1, CD8A, SPATA20, OAS1,
CLEC2B, JAK1, MACF1, OASL, PDE10A, EMILIN1, FHL2, RASGRP3, KRT17, C3, HSPG2, DST, P4HA2, NDUFV1, PLEKHA5, LAMP1, DNAJB6, PFN2, PLOD3, CCL4, DAAM2, RRBP1, TGFBR3, LCN2, SLC75A1,
H2BC5, SCAND1, ZMYND8, COL6A3, SMAD3, IFI6, ZBTB35, KDM2A, CTSZ, SEPHS2, SCUBE2, DYNC1H1, JUNB, NXN, DLK1, TAOK3, COL4A2, FAM50A, CXCL5, ZW10, LY6E, CHGB, KLK11, BIRC2, SYNM,
SDC3, EDNRA, WWC3, CP, MAPKAPK5, PDLIM4, PFKFB3, EGR1, GARS1, RIPK2, PRRC2C, PAM, GALNT14, TBX3, AKR1B1, OLFML2A, PLPP2, TRPM4, MERTK, HECTD4, MARCKS, TLE4, BIRC3, NDUFS8, PDGFC,
TASOR2, SIRT3, HLA-B, AKR1B10, ACTN1, ZCCHC8, CYBA, GPM6B, LAMP5, CLGN, COL5A1, ABCC3, KLK10, TXNRD1, MXRA5, ABCC10, SPINK1, TNS3, SCGB2A1, SLC20A1, SSH1, CERK, AP2A2

Set: BIRC7
baculoviral IAP repeat containing 7. This gene encodes a member of the inhibitor of apoptosis protein (IAP) family, and contains a single copy of a baculovirus IAP repeat (BIR) as well as a RING-type zinc finger domain. The BIR domain is essential for inhibitory activity and interacts with caspases, while the RING finger domain sometimes enhances antiapoptotic activity but does not inhibit apoptosis alone. Elevated levels of the encoded protein may be associated with cancer progression and play a role in chemotherapy sensitivity. Alternative splicing results in multiple transcript variants [provided by RefSeq, Jul 2013] (NCBI Entrez Gene Database, 79444)
Link: https://ncbi.nlm.nih.gov/gene/79444
